# 3hr bortezomib (part 2 of 2)

Organism: Rattus norvegicus
Source: Enrichr library TG GATES 2020
Set type: genes differentially expressed in rat or human cells and tissues after a compound
Resource: https://toxico.nibiohn.go.jp/english/

Genes, continued:
Msmo1, Msn, Msrb3, E2f2, Mtap, Mtch1, Mtch2, Mtfmt, Mthfr, Mthfs, Mtmr10, Mtmr4, Mtmr7, Mtmr9, Mto1, Mtor, Mtpap, Mttp, Mtx3, Mxd4, Mxi1, Myadm, Mybbp1a, Mybl1, Myc,
Mylip, Mylk, Myo1d, Myo1e, Myo1f, Myo5b, Myo6, Myorg, Mzt1, N4bp1, N4bp2l2, Naa12, Naa15, Naa16, Naa25, Naa30, Naa60, Nab1, Nacc2, Nadk, Nadk2, Nags, Nampt, Nap1l1, Narf,
Nars1, Nasp, Nat10, Nat8, Nat8f4, Ncbp1, Ncbp3, Ncdn, Nck1, Ndel1, Ndrg2, Ndst2, Ndufa11, Ndufa2, Ndufaf4, Ndufb1, Ndufb10, Ndufc1, Ndufs8, Ndufv3, Nectin1, Nectin3, Nedd4l, Cdk8, Nedd9,
Nek4, Nek6, Net1, Neu2, Neurl3, Nfatc1, Nfe2l2, Nfia, Nfil3, Nfix, Nfkb1, Nfkbiz, Nfx1, Ngdn, Nhlrc2, Nicn1, Nifk, Nip7, Nipsnap1, Nipsnap2, Nit2, Nkap, Nkiras1, Nle1, Nln,
Nlrx1, Nmd3, Nme3, Nme6, Nme7, Nmnat3, Nmral1, Nmrk1, Nmt1, Nnmt, Nnt, Nob1, Noc2l, Noc4l, Noct, Nol10, Nol11, Nol12, Nol8, Nol9, Nolc1, Nop14, Nop2, Nop56, Nop58,
Nop9, Nopchap1, Npas2, Slc66a1, Nploc4, Nqo2, Nr0b2, Nr1d2, Nr1h3, Nr1i3, Nr2c2ap, Nr2f2, Nr3c1, Nr4a1, Nr4a3, Nr5a2, Nrbp2, Nrg1, Nrip1, Nrip3, Nsdhl, Nsfl1c, Nsun2, Nsun4, Nt5e,
Ntmt1, Ntpcr, Nucleolin, Nudt12, Nudt16, Nudt18, Nudt22, Nudt3, Nudt4, Nufip1, Nufip2, Numa1, Nup153, Nup155, Nup210, Nup54, Nup58, Nup62, Nup98, Nupr1, Nupr2, Nvl, Nxpe2, Nxt2, Oaf,
Oard1, Oaz2, Obi1, Ociad2, Ocrl, Oga, Ogg1, Ogt, Olr59, Oma1, Onecut1, Onecut2, Oplah, Opn3, Orc2, Orc4, Orc6, Ormdl2, Osbpl3, Oser1, Osgin1, Osgin2, Ost4, Ostm1, Ostn,
Otud1, Otud4, Otud6b, Oxld1, Oxsm, P2ry1, P2ry2, P4ha1, Pa2g4, Pabpc1l2a, Pabpc4, Pabpn1, Pafah1b1, Pafah1b2, Pagr1, Pak1ip1, Pald1, Palm2akap2, Palmd, Pals1, Pank1, Pank3, Papola, Papolg, Paqr7,
Paqr8, Pard6b, Parp16, Parp2, Parva, Patj, Patz1, Pawr, Paxbp1, Pbdc1, Pbx2, Pcbd2, Pcbp2, Pcdh18, Pcf11, Pcgf3, Pcgf5, Pclaf, Pcm1, Pcmtd1, Pcmtd2, Pcnt, Pcnx1, Pcnx4, Pctp,
Pcyox1, Pdcd11, Pdcd2, Pdcd4, Pdcd7, Pde3b, Pde4b, Pde4dip, Pde6d, Pdk1, Pdk2, Pdk4, Pdlim7, Pdp1, Pdp2, Pdrg1, Peli1, Peli2, Pelo, Pemt, Pepd, Per1, Per2, Pes1, Pet100,
Pex10, Pex19, Pex26, Pex39, Pex5, Pex5l, Pfdn2, Pfdn4, Pgam5, Pgap2, Pgcka1, Pggt1b, Pgm1, Pgpep1, Pgrmc2, Pgs1, Phax, Phf13, Phf19, Phf21a, Phf23, Phf3, Phf7, Phf8, Phgdh,
Phlda1, Phlda2, Phldb2, Phrf1, Phtf2, Pi4k2a, Pias3, Picalm, Piezo1, Piga, Pigh, Pigp, Pigt, Pigu, Pigv, Pigz, Pih1d1, Pik3c2g, Pik3cb, Pik3r4, Pikfyve, Pim3, Pink1, Pinx1, Pip4k2b,
Pip4p2, Pip5k1a, Pip5k1c, Pisd, Pithd1, Pja2, Pkdcc, Pkig, Pkn2, Pkp4, Pla2g15, Pla2g4a, Plaa, Plaur, Pld1, Plekha1, Plekha4, Plekha8, Plekhb1, Plekhb2, Plekhf1, Plgrkt, Plin2, Plk1, Plk2,
Plk4, Plpp3, Plpp6, Plrg1, Plscr1, Plxna1, Plxnb1, Plxnb2, Plxnd1, Pm20d2, Pmepa1, Pnck, Pnisr, Pnkd, Pno1, Pnpla3, Pnpla8, Pnpo, Pnrc1, Poc1b, Pofut2, Pogk, Poglut1, Polb, Pold3,
Polg2, Polr1a, Polr1b, Polr1c, Polr1e, Polr1f, Polr1g, Polr2m, Polr3a, Polr3d, Polr3e, Polr3f, Pomk, Pon2, Pop5, Poteml2, Ppa2, Ppan, Ppard, Pparg, Ppat, Ppid, Ppie, Ppil4, Ppm1g,
Ppm1h, Ppm1l, Ppox, Ppp1r10, Ppp1r12a, Ppp1r13b, Ppp1r15a, Ppp1r15b, Ppp1r2, Ppp1r21, Ppp1r26, Ppp1r3b, Ppp2ca, Ppp2cb, Ppp2r1b, Ppp2r2a, Ppp2r2d, Ppp2r3a, Ppp2r5a, Ppp2r5c, Ppp2r5e, Ppp3ca, Ppp4r2, Ppp4r3a, Pprc1,
Pradc1, Prcd, Prdm10, Prdm2, Prelid1, Prickle3, Prkaa1, Prkaca, Prkag2, Prkci, Prkcz, Prkd3, Prkdc, Prkra, Prkrip1, Prkx, Prmt2ip, Prmt3, Procr, Prodh1, Prorp, Proser2, Prpf38b, Prpf39, Prps1,
Prr12, Prr5, Prrc2a, Prrc2c, PRSS43, Prtg, Prxl2a, Psd3, Psen2, Psenen, Pskh1, Psma1, Psma2, Psma5, Psmb2, Psmc1, Psmc2, Psmc4, Psmc5, Psmc6, Psmd1, Psmd11, Psmd12, Psmd13, Psmd14,
Psmd3, Psmd4, Psmd5, Psmd6, Psmd7, Psme4, Psmg1, Pspc1, Psph, Pstk, Ptbp1, Ptbp2, Ptdss2, Tep1, Ptges3, Ptgr2, Ptgr3, Ptms, Ptpn1, Ptpn2, Ptpn21, Ptpn23, Ptprd, Ptprf, Ptprj,
Ptprk, Ptrh2, Pttg1ip, Pum1, Purb, Purg, Pus1, Pus3, Pvr, Pwp2, Pwwp2a, Pxn, Pxylp1, Pycard, Pycr3, Qdpr, Qprt, Qsox2, Qtrt1, R3hcc1l, R3hdm2, Rab10, RAB11B-PS1, Rab11fip1, Rab11fip4,
Rab11fip5, Rab17, Rab20, Rab21, Rab22a, Rab24, Rab29, Rab30, Rab33b, Rab3a, Rab3gap1, Rab3gap2, Rab3ip, Rab40b, Rab40c, Rab43, Rab4a, Rab5a, Rab5b, Rab5if, Rab6a, Rab8a, Rabep1, Rabgap1, Rabgef1,
Rabggtb, Rabl2, Rad17, Rad18, Rad50, Rae1, Rai14, Ralgps2, Ramp2, Ranbp2, Rangap1, Rap1gds1, Rapgef5, Raph1, Rara, Rarb, Rarres1, Rars1, Rars2, Rasd1, Rassf1, Rassf7, Rb1, Rb1cc1, Rbbp9,
Rbfox2, Rbks, Rbl1, Rbl2, RBM12B1, Rbm15, Rbm15b, Rbm17, Rbm18, Rbm19, Rbm27, Rbm33, Rbm34, Rbm39, Rbm45, Rbm47, Rbm7, Rbm8a, Rbpj, Rbpms2, Rcan1, Rcan2, Rcbtb1, Rcbtb2, Rcc2,
Rchy1, Rcn2, Rcor1, Rdh10, Rdh11, Rdh14, Rdx, Recql5, Rela, Rell1, Reps1, Reps2, Rer1, Rest, Retreg1, Rfc2, Rfc4, Rffl, Rft1, Rfwd3, Rfx7, RGD1308143, RGD1559600, RGD1564480, Rgmb,
Rhbdd1, Rhbdf1, Rhbdf2, Rhebl1, Rhob, Rhobtb1, Rhobtb3, Rictor, Rif1, Rig1, Rilpl2, Rin2, Rin3, Riok1, Riok2, Riok3, Riox1, Ripk1, Rlf, Rmdn2, Rmp24, Rnase12, Rnase4, Rnaseh2b, Rnaseh2c,
Rnasel, Rnd1, Rnd2, Rnd3, Rnf103, Rnf111, Rnf125, Rnf138, Rnf141, Rnf144a, Rnf144b, Rnf146, Rnf167, Rnf168, Rnf169, Rnf170, Rnf187, Rnf217, Rnf26, Rnf39, Rnf4, Rnf6, Rnf8, Rnls, Rnmt,
Rnpc3, Rnpepl1, Rnps1, Rock2, Rora, Rpa1, Rpa3, Rpf2, Rpl7l1, Rpn1, Rprd1a, Rps13, Rps6ka1, Rps6ka3, Rraga, Rreb1, Rrm1, Rrp1, Rrp12, Rrp15, Rrp7a, Rrp8, Rrp9, Rrs1, Rsbn1,
Rsl24d1, Rsrc2, Rsrp1, RT1-Db1, Rtn4rl1, Rtp3, Rwdd4, Rxrg, Rybp, RYK-PS1, S100pbp, S1pr1, Sac3d1, Sack1d, Sack1h, Sall1, Samd4b, Samd8, Samd9l2, Sar1b, Sardh, Sars1, Sash1, Sat2, Sbk1,
Sc5d, Scaf11, Scaf8, Scand1, Scarb1, Sccpdh, Scly, Scn3b, Scpep1, Scyl3, Sdad1, Sdc4, Sdcbp, Sde2, Sdhaf3, Sdhd, Sdr42e1, Sec14l2, Sec22b, Sec23b, Sec24b, Sec24c, Sec61b, Sec63, Sectm1b,
Selenbp1, Selenop, Selenos, Selenow, Sema4a, Sema4g, Sema6d, Senp2, Senp6, Senp7, Sephs1, Serf2, Serinc5, Sertad1, Sertad2, Sertad3, Sesn1, Sesn2, Setd4, Setd5, Sf1, Sfpq, Sft2d2, Sfxn5, Sgf29,
Sgms1, Sgpl1, Sh2d4a, Sh3bgrl, Sh3bgrl2, Sh3bp4, Sh3gl3, Sh3pxd2b, Sh3yl1, Shank2, Shisa5, Shld2, Shmt1, Shpk, Shroom1, Shroom2, Shtn1, Siae, Siah1, Siah2, Sidt2, Sigirr, Sigmar1, Sik1, Sik3,
Simc1, Sin3a, Siva1, Six5, Skic2, Skida1, Slain2, Slbp, Slc10a1, Slc12a2, Slc12a7, Slc13a4, Slc16a1, Slc16a12, Slc16a7, Slc17a5, Rfc1, Slc19a2, Slc1a4, Slc20a1, Slc22a17, Slc22a18, Slc22a23, Slc22a5, Slc23a2,
Slc25a1, Slc25a10, Slc25a13, Slc25a16, Slc25a23, Slc25a25, Slc25a29, Slc25a33, Slc25a37, Slc25a39, Slc25a42, Slc25a44, Slc25a48, Slc26a1, Slc28a2, Slc29a1, Slc29a3, Slc2a1, Slc30a10, Slc31a1, Slc31a2, Slc33a2, Slc34a2, Slc35a1, Slc35a4,
Slc35b2, Slc35b4, Slc35d2, Slc35e1, Slc35e3, Slc37a4, Slc38a2, Slc38a9, Slc39a8, Slc3a2, Slc40a1, Slc43a2, Slc44a1, Slc44a4, Slc46a3, Slc4a7, Slc52a2, Slc5a3, Slc60a2a, Slc67a2, Slc6a12, Slc6a13, Slc6a6, Slc6a9, Slc7a1,
Slc7a11, Slc7a2, Slc7a5, Slc7a6os, Slc9a6, Slc9a9, Slc9d1, Slco1b2, Slco2a1, Slco2b1, Sltm, Slu7, Smad1, Smad5, Smad7, Smap2, Smarca2, Smarca5, Smarcal1, Smarcd2, Smc6, Smg7, Smg8, Smim19, Smim24,
Smim29, Smim30l1, Smim8, Smn1, Smndc1, Smoc1, Smpd3, Smtn, Smyd4, Smyd5, Snapc3, Snf8, Snrnp25, Snrpa1, Snrpb2, Snrpd1, Snx10, Snx16, Snx17, Snx18, Snx21, Snx27, Snx33, Socs2, Son,
Sorbs1, Sorbs3, Sorl1, Sowahb, Sowahc, Sox18, Sox4, Sox6, Spa17, Spag9, Spart, Spata13, Spata2L, Spcs1, Spg21, Spic, Spice1, Spidr, Spin4, Spink1, Spint2, Spmip6, Spns2, Sppl2a, Sprtn,
Spry1, Spry2, Spry4, Spryd7, Spsb1, Spsb4, Sptan1, Sptbn1, Sptbn2, Sptssa, Sqle, Sqstm1, Add1, Srf, Srfbp1, Sri, Srpk1, Srsf10, Srsf11, Srsf2, Srxn1, Ss18, Ssbp1, Ssbp3, Ssh1,
Ssh2, Ssr1, Ssr3, St3gal6, St6gal1, St6galnac4, St6galnac6, St8sia3, Stard10, Stard13, Stard3, Stard4, Stard5, Stat1, Stat2, Stat3, Stat5a, Stbd1, Steap3, Stimate, Stip1, Stk16, Stk17b, Stk24, Stk38l,
Stk4, Stk40, Stn1, Stom, Strada, Stradb, Strn3, Strn4, Stt3b, Stx18, Stx2, Stx4, Suco, Suds3, Sulf2, Sult1a1, Sult1c2a, Sult1e1, Sult2b1, Sumo3, Suox, SUPT6, Surf4, Surf6, Swi5,
Swt1, Syncrip, Syne1, Syngr1, Synm, Synpo, Sys1, Tab3, Tacc2, Taf1, Taf13, Taf1b, Taf1c, Taf1d, Taf4b, Taf6, Tango2, Taok1, Tars1, Tasor, Tasor2, Tbc1d14, Tbc1d15, Tbc1d2b, Tbc1d31,
Tbc1d8, Tbccd1, Tbk1, Tbl1xr1, Tbl2, Tbl3, Tbp, Tbpl1, Tbrg4, Tbx3, Tcea3, Tcerg1, Tcf19, Tcf21, Tcf7l1, Tcf7l2, Tcp1, Tcp11l2, TCPM1, Tdg, Tecpr2, Tef, Tent2, Tet2, Tet3,
Tex10, Tex30, Tfap4, Tfdp2, Tfe3, Tfpi, Tgif1, Tgm1, Tgm2, Tgoln2, Thap12, Thbd, Thg1l, Thoc1, Thrsp, Thtpa, Thyn1, Tifa, Timeless, Timm10b, Timm17a, Timm8a1, Timm9, Timp3, Tiprl,
Tirap, Tle1, Tle2, Tle5, Tlk2, Tlnrd1, Tm2d2, Tm2d3, Tm7sf3, Tm9sf1, Tma16, Tmbim7, Tmcc1, Tmcc3, Tmco6, Tmed5, Tmed9, Tmem106b, Tmem106c, Tmem11, Tmem120b, Tmem123, Tmem126b, Tmem127, Tmem143,
Tmem150a, TMEM170, Tmem177, Tmem179b, Tmem184b, Tmem185b, Tmem203, Tmem216, Tmem218, Tmem223, Tmem230, Tmem231, Tmem245, Tmem248, Tmem250, Tmem256, Tmem258, Tmem260, Tmem268, Tmem33, Tmem39a, Tmem39b, Tmem41a, Tmem41b, Tmem50a,
Tmem50b, Tmem62, Tmem63b, Tmem64, Tmem68, Tmem80, Tmem86a, Tmem9, Tmlhe, Tmod1, Tmpo, Tmt1b, Tmub1, Tmub2, Tnfaip2, Tnfaip3, Tnfaip8l1, Tnfrsf12a, Tnfrsf1a, Tnfrsf21, Tnfrsf26, Tnfsf12, Tnfsf13, Tnip1, Tnip2,
Tnn, Tnpo1, Tnrc18, Tnrc6a, Tnrc6b, Togaram1, Tollip, Tom1l1, Tomm20, Tomm70, Top1, Top2a, Topbp1, Tor1aip2, Tox4, Tp53bp2, Tp53i13, Tp53inp1, Tp53inp2, Tp53rkb, Tpcn1, Tpd52, Tpgs2, Tpm3, Tpm4,
Tpmt, Tpp1, Tpp2, Tppp, Tprn, Tpst1, Tra2a, Tra2b, Tradd, Traf3ip2, Traf6, Trafd1, Trak1, Trak2, Tram1, Trappc1, Trappc11, Trib1, Trib3, Trim14, Trim2, Trim23, Trim25, Trim26, Trim27,
TRIM34B, Trim45, Trim5, Trim59, Trim8, Trip6, Trit1, Trmt1, Trmt10a, Trmt10c, Trmt2a, Trmt6, Trmt61a, Trpc2, Trub2, Tsc1, Tsc2, Tsc22d1, Tsc22d2, Tsen15, Tshz1, Tspan33, Tspan6, Tspyl4, Tsr1,
Tssc4, Ttc1, Ttc32, Ttc33, Ttc36, Ttc38, Ttc7a, Ttc8, Ttc9c, Tti1, Ttpal, Tubb2a, Tubb3, Tubb4b, Tubb6, Tulp3, Tut1, Tvp23a, Twnk, Twsg1, Txndc11, Txnl1, Txnl4b, Txnrd1, Tyk2,
Tysnd1, Tyw1, Tzmp1, U2af1, U2surp, Uba2, Ubac1, Ubac2, Ubap1, Ubap2, Ubash3b, Ubd, Ube2b, Ube2c, Ube2d1, Ube2e3, Ube2f, Ube2g2, Ube2h, Ube2i-ps4, Ube2j1, Ube2j2, Ube2l6, Ube3a, Ube3al1,
Ube4a, Ube4b, Ubfd1, Ubl3, Ubl5, Ubqln1, Ubqln2, Ubr2, Ubr4, Ubtd2, Ubtf, Ubxn2a, Ubxn4, Ufd1, Ufl1, Ugt2b34, Ulk2, Umps, Unc5cl, Unk, Unkl, Uqcc2, Urad, Urb1, Urb2,
Urgcp, Uroc1, Urod, Uros, Usf3, Usp10, Usp14, Usp15, Usp2, Usp21, Usp3, Usp33, Usp36, Usp37, Usp38, Usp46, Usp7, Usp8, Uspl1, Utp11, Utp14a, Utp15, Utp18, Utp20, Utp25,
Utp3, Utp4, Utp6, Vamp1, Vamp4, Vamp7, Vapb, Vars2, Vav2, Vcpip1, Vegfa, Vezt, Vhl, Vldlr, Vma22, Vmac, Vps13b, Vps26b, Vps28, Vps33a, Vps37a, Vps37b, Vps41, Vps52, Vps8,
Vsig10, Wac, Wac-ps1, Wapl, Washc2c, Washc3, Washc4, Washc5, Wasl, Wbp1l, Wdr11, Wdr12, WDR20RT, Wdr26, Wdr3, Wdr43, Wdr44, Wdr46, Wdr74, Wdr75, Wdr89, Wdtc1, Wfdc3, Whamm, Whr1,
Wipi2, Wnk1, Wsb1, Wwc1, Wwtr1, Xab2, Xbp1, Xcl1, Xkr8, Xpnpep2, Xpo6, Xpo7, Xpot, Xrn2, Xylb, Xylt2, Yars1, Ybx3, Yeats2, Yeats4, Yipf1, Yipf2, Yju2b, Ypel2, Ypel5,
Ythdc1, Ythdf1, Ythdf2, Ythdf3, Ywhag, Ywhaz, Yy1, Zbtb1, Zbtb10, Zbtb18, Zbtb2, Zbtb20, Zbtb21, Zbtb35, Zbtb38, Zbtb4, Zbtb40, Zbtb49, Zbtb5, Zbtb8os, Zc3h13, Zc3h15, Zc3h7b, Zcchc10, Zcchc14,
Zcchc24, Zcchc3, Zdhhc13, Zdhhc16, Zdhhc4, Zdhhc6, Zdhhc9, Zer1, Zfand2a, Zfand5, Zfas1, Zfc3h1, Zfhx3, Zfhx4, Zfp142, Zfp143, Zfp148, Zfp157, Zfp213, Zfp236, Zfp266, Zfp267, Zfp280d, Zfp329, Zfp330,
Zfp36l1, Zfp36l2, Zfp385a, Zfp386, Zfp395, Zfp414, Zfp420, Zfp422, Zfp426, Zfp445, Zfp451, Zfp455l1, Zfp467, Zfp568, Zfp592, Zfp593, Zfp597, Zfp609, Zfp612, Zfp622, Zfp639, Zfp644, Zfp655, Zfp664, Zfp672,
Zfp688, Zfp697, Zfp729, Zfp746, Zfp758, Zfp770, Zfp777, Zfp780b, Zfp800, Zfp830, Zfp846, Zfp933, Zfp958l1, Zftraf1, Zfx, Zfyve21, Zfyve26, Zfyve27, Zkscan1, Zmat1, Zmym1, Zmym5, Zmynd8, ZNF32, ZNF35,
Znhit1, Znrd2, Znrf1, Znrf2, Znrf3, Zpbp2, Zrsr2-ps1, Zscan20, Zscan5b, Zswim6, Zswim8, Zwint, Zxdc, Zyg11b, Zyx, Zzz3
